TMEM138
Homo sapiens, CM4AI KOLF21J CRISPRi Gene Perturbation Atlas, Harmonizome

Up-regulated genes (225):
A3GALT2, ABCC8, ACSM1, ADGRE3, ADGRG1, ALDH3B1, AMER3, APBA3, APOB, AQP1, ASCL3, BTLA, C1D, C2orf66, C2orf72, CACNG1, CASP1, CBFA2T3, CCDC27, CCR6, CD27, CDCP2, CDRT15L2, CES2, CFI,
CHIT1, CLEC14A, CLEC3A, CLEC4C, COX6A2, COX7B, CPA2, CPEB4, CPN2, CRH, CRHBP, CXCR6, CYP2A13, DDX53, DHRS9, DMRTC1B, DOK2, DRD2, DRP2, DTHD1, DUOX2, EBLN1, EHF, ELFN2, EPHA5,
ETV3L, F2RL3, FABP9, FAM209A, FAM228A, FBXO47, FGF21, FIBIN, G6PC1, GAL3ST2, GALNTL5, GBA3, GC, GCDH, GJA3, GM2A, GRPR, GRXCR2, GSAP, GSDMA, GSTK1, GYPB, H2AC7, H2BC11, H2BC3,
HBA1, HBA2, HELT, HIF1A, HNRNPR, HSDL2, HTRA4, IGFL3, IL12A, IL33, INTS1, ITGB1BP1, ITPKA, KASH5, KCNA7, KCNE4, KCNS2, KLF1, KLHL1, KLK5, KPNA7, KYNU, LAMA4, LGALS2, LGR6,
LILRB5, LOC124906010, LRRC52, LRRC63, LTBP2, LY6G6C, LYLDT1, MAG, MAPK11, MARCOL, MEOX1, MEPE, MID1IP1, MINK1, MORN5, MPP4, MR1, MSANTD1, MYADML2, MYO10, NACAD, NCAN, NCBP2L, NCF1, NDP,
NEIL2, NOTCH2NLR, NOTUM, NR4A3, NR5A1, NUGGC, OCSTAMP, OLFM4, OR2A25, OR3A1, OR4D9, OR4N2, OR52E5, OR56B2, OR6B1, OR8D4, ORM2, OVOL1, OXTR, PCDHA3, PCDHGB1, PCDHGB3, PHETA1, PLAAT4, PLCXD3,
PMM2, PNRC1, POLE2, PPEF2, PPP1R16B, PSMD2, PTH2, RASA4, RAX, RDH8, RERGL, RFESD, RFX8, RNF112, RNF151, RNF166, ROCK2, RORC, RPL3L, SAA2, SCART1, SFTA2, SFXN3, SH2D1B, SH3TC1,
SLA, SLC27A2, SLC45A2, SLFNL1, SMYD3, SOX30, SPACA1, SPAG6, SPDEF, SPEGNB, SPHK1, SST, SYCP2L, SYNGR4, TAF1C, TBCC, TBPL2, TEKTL1, TEX12, TGM6, TKTL1, TMEM233, TMPRSS12, TNFRSF6B, TNS2,
TOP3A, TPH1, TRAPPC3L, TRPM1, TTC9B, UBXN10, UCN, UNC13C, UPK3BL2, VSX2, VWC2, WDR27, WDR93, WFDC2, WFDC6, WFDC8, WNT8B, XPO6, ZBED6, ZBTB46, ZC3H11B, ZFP36L1, ZMYM2, ZNF594, ZNF728
